Organism: Homo sapiens
Source: Harmonizome dataset LINCS L1000 CMAP Chemical Perturbation Consensus Signatures
Set type: small molecule perturbation
Association: gene-small molecule associations by differential expression of gene following small molecule perturbation
Measurement: gene expression by L1000 assay

Increased expression (383):
DEPDC5 KCNA1 ZSCAN9 PPBPP2 LEP CBFA2T3 NOVA1 HDAC4 TSHB ZNF35 ZNF510 ZNF701 KRTAP2-4 CCNJL PTHLH GMEB1 TREML2 OR1E1 MATN2 TAS2R1 IGSF9B CEACAM3 TMEM143 WNT2B CHD2
GS1-600G8.3 C10orf88 DNAJC16 ZNF609 PLA2R1 PLSCR2 MDC1 CTAGE1 ZNF562 GOLGA1 CITED1 ADAM23 DDX52 ZNF180 PVT1 ZNF432 CHST5 C6orf47 COQ4 AIPL1 ZNF79 MAU2 GTPBP10 E2F4 ZNF702P
MYO7B IL9R ZNF221 ZNF611 IKBKB DENND1B SBSPON ZNF271P RFPL3 XIAP TFF1 LRIG2 CRB1 RALYL CA1 ATXN8OS NBR2 DCAF1 IMPG1 UBQLN4 CYLC2 ANKRD34C ZNF14 ZNF816 TP63
PKD1L1-AS1 ZNF157 INTS9 SPINK5 OR11A1 NUP210 PPP1R12B ALPK1 TAS2R14 IFT74 LRP8 GABPB1 EPHB1 DBF4B BEGAIN GGTLC1 HERC2 TRAPPC13 SUGP1 CPA3 MMP12 TIAM2 TAF1 TTC9 WRNIP1
ADAMTS6 HS2ST1 CCDC177 RDH5 ZPBP NMBR OR7E24 SIPA1L1 OR7A17 PLCXD1 EIF2S1 ZNF264 EPS15L1 SEMA6D ABHD14A CLEC4E MAP3K20 DNMT3L OR10H3 PI4KB ZNF287 GNRHR ADAM29 TACO1 FCRL2
AQR PTK2B PSG1 STRADA VPS50 ENOSF1 HCFC1 DCP1A ADGRL3 DIP2A TNR OGN MTMR7 SNX29P2 MCF2L2 KIAA1614 CADPS MAT2A FAM66D CPLANE2 SETD1B OR6A2 LHX3 ZNF506 BAHCC1
USB1 TRIM9 CES3 PDE1B ZNF695 B3GALT5 MMP15 ZNF721 TPH1 MAML1 KCND3 IFNA16 DAPP1 FBXW4P1 SLC26A3 TNFSF14 PLA2G2D ARMH3 MC5R ATP1A2 DHX30 TRIM10 ADCYAP1R1 ROR2 ZNF484
NRIP2 CHD8 OR3A3 APOBR CSHL1 TUBGCP5 B4GALNT1 GPRC5D ZNF268 CDK12 ENTPD3 TNFRSF8 SMARCA2 ADAM28 GGT5 ADAM17 KIF24 HAUS2 FGF9 ZNF835 INHBC CASP6 RAB40A IFNW1 TAS2R16
ZNF430 SLC6A14 TNN DSTYK QTRT2 TARS2 GRM6 CD84 EPPIN ZNF236 FBXW12 CHRNB3 GON4L POLG2 ADCY10 NDNF ZNF770 EXOSC2 PAX4 VPS9D1 FAM135A GPR161 TAOK1 UNKL TAF13
FGF3 DPY19L1 MYLK3 TAAR2 CDH7 NOTCH2NLA EPN2 LINC00474 ARHGEF3 GCNT3 SLC35D1 TUBGCP4 CIAPIN1 NFE2 HERC3 RUNX1 GRIN2B VAV3 ZNF500 TACR1 ADAMTS20 KIF20B SPATA7 CCR8 IRF9
TRAIP MPPED2 CDHR5 SETDB1 TNFRSF13B ACTR8 AGTR2 ITGAX FSCN3 CHRM2 RGS20 ZNF23 ZNF711 GFM1 ANKRD11 GPALPP1 INSL5 FOXE1 PROZ WDR77 NOX3 EXOG PARP1 AKAP10 WFDC1
ITGA9 ZNF44 POLR1B RFPL2 CDC14B GGT1 BEND5 TTPAL SETD6 TAS2R4 TRAF3IP2 ZNF154 CCDC144A SLC6A2 MTOR PPP1R11 GPATCH2L FANCC GUCY2F DHX16 CCDC170 TRPM3 MAP4K1 PTPN6 PDCL
NRXN1 MTCL2 RBM8A FAM13C CLDN8 MUC2 ZNF222 GRIA4 PIWIL2 LALBA SERPINB13 PKDREJ ACIN1 MAP2K7 FTSJ3 NIPSNAP3B CDH18 GATAD2A ZNF140 XRCC2 SHC3 ESR1 CIDEC ETV1 GPM6A
PSMC5 BRD3OS ZKSCAN8 OSGEP NFRKB GPR132 ZCCHC4 MTCL1 SNX19 ZBTB44 PDZK1 CCZ1B C1orf56 SPDEF MS4A2 CCR4 PRR11 EIF4ENIF1 SCN11A RPP14 SRR PPEF2 RBM41 FGF4 DNAJC17
PDPR ZG16 OR2J3 ABCG2 SFPQ GLE1 KLHL28 DDX5 PRDM4 REN ZNF136 DHRS9 EN2 LY6G5C NPIPB3 NOS2 GCLC PRPF8 WDR6 CRYGB AGBL3 OPHN1 ZKSCAN7 TAF5L CSNK1G1
IL33 CRYBB2P1 OR2F2 KCNJ3 ATP8B4 BAIAP2L2 LARP4B MYO16

Decreased expression (230):
GADD45B, CHCHD7, COL11A1, HSP90B2P, DEPP1, ITGB5, UBL3, STK25, TUBA4A, RER1, AGFG1, DDX50, DDIT3, GAL3ST4, PHF3, NTAN1, IFITM2, SMCO4, AP3S1, IFITM3, HDAC5, CCDC6, CD151, FAF1, TMED7,
CBR1, COMP, TBC1D4, TIAL1, DBT, SLC35A3, TBC1D1, PMPCB, DNAJC9, SRD5A1, SH3TC1, SEM1, CSNK1A1, COX8A, LY96, REEP5, RAB17, COPS7B, HDLBP, ZNRD2, NDUFS1, SGCB, PLA2G6, ZNF710, PDHX,
HDAC2, TSPAN14, FN1, FGFR4, SLC5A5, ARHGAP26, CTBS, UBR7, LZTS3, MGAT1, PLAG1, SLC9D1, KDELR3, SERPINI1, PITX2, NINJ2, KCMF1, BCKDHB, TMEM45A, PHF11, MICU1, RNF7, FSTL1, MCUB, ESRRA,
PAN2, ACSL3, HSD17B12, DR1, ESD, SPARC, ALG12, RAB13, PDE6D, YIF1A, COL5A2, SLC66A1, PREP, EI24, MXRA8, AKR1A1, PAPSS1, MPHOSPH10, PLPPR2, SHTN1, AASS, GADD45G, H1-3, JMJD1C, ACTN1,
VPS26C, SUN1, OLFML3, CSNK1G3, ARPC1A, USP1, COPS8, IFI30, COMMD9, ELOA, ABCB7, SAP30, FTL, THAP4, MYO6, FAM171A1, ATG4B, CD83, KIDINS220, STK16, DAP, CRLF1, MEX3D, NFE2L1, COL5A1,
STX1A, ZNF22, VAMP7, DDR1, PTCRA, EFHD1, MAP3K10, ZC3H7A, SERPINE2, SLC43A3, IKZF5, ITGAV, ESRP2, ANKZF1, COG5, EIF4H, CHPF, SLC25A13, SAC3D1, ITGB1, INSIG2, TMEM131L, MAP3K13, COL4A1, PLK3,
CORO1B, MYOZ1, ATM, PRRG1, BACH1, CD9, POLR2D, RGS4, SEPTIN2, AMBRA1, OSTF1, ACTN3, RIMBP2, DBNDD1, ORC3, UAP1, AAMP, POT1, MMP11, CEL, AGAP1, ZNF277, ARPC1B, RND1, PLD3,
DARS1, SUCLG1, CD46, RAMP1, LRPPRC, FNTA, LTA4H, UCP3, PRSS8, NDUFA10, TM4SF1, NDUFA5, GOLGA7, ZBTB1, C1orf159, NEIL1, KPTN, YME1L1, PPP1CA, SH3BP4, ADIPOR1, UNC13B, SEMA3A, HIVEP2, AKAP9,
IRX5, SLC29A2, CDR2, TYW1, FNDC4, GNB1, CD2AP, SLC25A46, RFC1, OSBPL9, HHIPL2, MKRN2, PPP1R14B, FIBP, KDSR, ACVR2A, KLHL24, WASL, AP1AR, IRS2, FXR1, CPNE3, CGREF1, DNAL4, DHCR7,
VAPA, PMM1, VAMP3, NKX6-1, SRPK3

Set: BRD-K22449045
